Organism: Homo sapiens
Source: Harmonizome dataset LINCS L1000 CMAP Signatures of Differentially Expressed Genes for Small Molecules
Set type: small molecule perturbation
Association: gene-small molecule associations by differential expression of gene following small molecule perturbation
Measurement: gene expression by L1000 assay

Increased expression (26):
1060P11.3, ARID5B, ASPH, ATF3, AZGP1, BTG1, CAV1, CD9, COL15A1, CXCL10, DKK1, ENPP1, FOS, GARRE1, GLUL, GRB7, LDHB, MYO6, PLAU, RFNG, RPS4Y1, SNAP25, TENT5A, TFAP2B, TPD52L1,
WSB1

Decreased expression (29):
C1orf116 CCND2 CDC25A COCH CYP4B1 DCN DEGS1 DHCR24 HP IGKV1-5 SELENOW SERPINA1 SERPINE2 SFN SFTPB SFTPC SFTPD SLC16A1 SLC1A1 SLC39A8 SLC5A6 SPP1 TGFA TGM2 TLR4
TMEM158 TMEM47 YARS1 YBX3

Gene set: BRD-K69932463_AZD-8055_SKBR3_3_h_0.04_um
